Set: Ahr KO mouse GSE48130 sample 1464
Species: Mus musculus
Database: Enrichr library Gene Perturbations from GEO
Study: GSE48130
Set type: genes differentially expressed after knockdown, knockout, mutation or overexpression of the named gene
Resource: http://www.ncbi.nlm.nih.gov/geo/

Up-regulated or higher (149):
- Actg1 (actin, gamma, cytoplasmic 1)
- Adgre5 (adhesion G protein-coupled receptor E5)
- Alas1 (aminolevulinic acid synthase 1)
- Alas2 (aminolevulinic acid synthase 2, erythroid)
- Aldh1a1 (aldehyde dehydrogenase family 1, subfamily A1)
- Aldoa (aldolase A, fructose-bisphosphate)
- Anp32b (acidic nuclear phosphoprotein 32 family member B)
- Apoc1 (apolipoprotein C-I)
- Apoe (apolipoprotein E)
- Arhgdia (Rho GDP dissociation inhibitor alpha)
- Atp5f1e (ATP synthase F1 subunit epsilon)
- Bcl2a1b (B cell leukemia/lymphoma 2 related protein A1b)
- Bcl3 (B cell leukemia/lymphoma 3)
- Bpgm (2,3-bisphosphoglycerate mutase)
- Card11 (caspase recruitment domain family, member 11)
- Cbr2 (carbonyl reductase 2)
- Ccl17 (C-C motif chemokine ligand 17)
- Ccl5 (C-C motif chemokine ligand 5)
- Ccl6 (C-C motif chemokine ligand 6)
- Ccl9 (C-C motif chemokine ligand 9)
- Ccnd2 (cyclin D2)
- Ccndbp1 (cyclin D-type binding-protein 1)
- Ccr7 (C-C motif chemokine receptor 7)
- Cd24a (CD24a antigen)
- Cd52 (CD52 antigen)
- Cd63 (CD63 antigen)
- Cd74 (CD74 antigen (invariant polypeptide of major histocompatibility complex, class II antigen-associated))
- Cd83 (CD83 antigen)
- Ch25h (cholesterol 25-hydroxylase)
- Clec1b (C-type lectin domain family 1, member b)
- Clec7a (C-type lectin domain family 7, member a)
- Cotl1 (coactosin like F-actin binding protein 1)
- Cox17 (cytochrome c oxidase assembly protein 17, copper chaperone)
- Cox4i1 (cytochrome c oxidase subunit 4I1)
- Cox5b (cytochrome c oxidase subunit 5B)
- Cst3 (cystatin C)
- Ctsz (cathepsin Z)
- Cyp2f2 (cytochrome P450, family 2, subfamily f, polypeptide 2)
- Dhrs7 (dehydrogenase/reductase 7)
- Efhd2 (EF hand domain containing 2)
- Ehd1 (EH-domain containing 1)
- Elob (elongin B)
- Erdr1x (erythroid differentiation regulator 1 x)
- F10 (coagulation factor X)
- F7 (coagulation factor VII)
- Fabp1 (fatty acid binding protein 1, liver)
- Fabp4 (fatty acid binding protein 4, adipocyte)
- Fam220a (family with sequence similarity 220, member A)
- Fau (FAU ubiquitin like and ribosomal protein S30 fusion)
- Fcer1g (Fc receptor, IgE, high affinity I, gamma polypeptide)
- Ftl1 (ferritin light polypeptide 1)
- Gadd45g (growth arrest and DNA-damage-inducible 45 gamma)
- Gdf15 (growth differentiation factor 15)
- Gpx1 (glutathione peroxidase 1)
- Grb2 (growth factor receptor bound protein 2)
- Grn (granulin)
- Gstm1 (glutathione S-transferase, mu 1)
- Gstm3 (glutathione S-transferase, mu 3)
- H1f2 (H1.2 linker histone, cluster member)
- H2-Aa (histocompatibility 2, class II antigen A, alpha)
- H2-Ab1 (histocompatibility 2, class II antigen A, beta 1)
- H2-Eb1 (histocompatibility 2, class II antigen E beta)
- H2-Q2 (histocompatibility 2, Q region locus 2)
- H2-Q4 (histocompatibility 2, Q region locus 4)
- H2-Q5 (histocompatibility 2, Q region locus 5)
- H2-T23 (histocompatibility 2, T region locus 23)
- H3c4 (H3 clustered histone 4)
- H3f3b (H3.3 histone B)
- Hba-a1 (hemoglobin alpha, adult chain 1)
- Hba-a2 (hemoglobin alpha, adult chain 2)
- Hbb-bt (hemoglobin, beta adult t chain)
- Hck (Hck proto-oncogene, Src family tyrosine kinase)
- Hcls1 (hematopoietic cell specific Lyn substrate 1)
- Hmox1 (heme oxygenase 1)
- Hp (haptoglobin)
- Hsp90ab1 (heat shock protein 90 alpha (cytosolic), class B member 1)
- Hvcn1 (hydrogen voltage-gated channel 1)
- Id2 (inhibitor of DNA binding 2)
- Ifi30 (interferon gamma inducible protein 30)
- Isca1 (iron-sulfur cluster assembly 1)
- Isg20 (interferon-stimulated protein)
- Klf10 (Kruppel-like transcription factor 10)
- Lamp1 (lysosomal-associated membrane protein 1)
- Lgals3 (lectin, galactose binding, soluble 3)
- Lgmn (legumain)
- Litaf (LPS-induced TN factor)
- Lrmda (leucine rich melanocyte differentiation associated)
- Marco (macrophage receptor with collagenous structure)
- Mt1 (metallothionein 1)
- Mt2 (metallothionein 2)
- Mtx1 (metaxin 1)
- Napsa (napsin A aspartic peptidase)
- Nfkbia (nuclear factor of kappa light polypeptide gene enhancer in B cells inhibitor, alpha)
- Nrros (negative regulator of reactive oxygen species)
- Oaz1 (ornithine decarboxylase antizyme 1)
- Pigt (phosphatidylinositol glycan anchor biosynthesis, class T)
- Pip4k2c (phosphatidylinositol-5-phosphate 4-kinase, type II, gamma)
- Plek (pleckstrin)
- Ppp1cb (protein phosphatase 1 catalytic subunit beta)
- Prdx1 (peroxiredoxin 1)
- Prdx2 (peroxiredoxin 2)
- Prxl2a (peroxiredoxin like 2A)
- Psmb6 (proteasome (prosome, macropain) subunit, beta type 6)
- Ptpn1 (protein tyrosine phosphatase, non-receptor type 1)
- Ptprz1 (protein tyrosine phosphatase receptor type Z, polypeptide 1)
- Ralgds (ral guanine nucleotide dissociation stimulator)
- Reg3g (regenerating islet-derived 3 gamma)
- Relb (Relb proto-oncogene, NFKB subunit)
- Rgcc (regulator of cell cycle)
- Rhoc (ras homolog family member C)
- Rilpl2 (Rab interacting lysosomal protein-like 2)
- Rpl18a (ribosomal protein L18A)
- Rpl7a (ribosomal protein L7A)
- Rps29 (ribosomal protein S29)
- Rps5 (ribosomal protein S5)
- Rsad2 (radical S-adenosyl methionine domain containing 2)
- S100a11 (S100 calcium binding protein A11)
- S100a9 (S100 calcium binding protein A9 (calgranulin B))
- Scd2 (stearoyl-Coenzyme A desaturase 2)
- Scgb1a1 (secretoglobin, family 1A, member 1)
- Sec61g (SEC61 translocon subunit gamma)
- Septin9 (septin 9)
- Sftpc (surfactant associated protein C)
- Spp1 (secreted phosphoprotein 1)
- Sh3bgrl3 (SH3 domain binding glutamic acid-rich protein-like 3)
- Slc25a37 (solute carrier family 25, member 37)
- Slc25a39 (solute carrier family 25, member 39)
- Slc4a1 (solute carrier family 4 (anion exchanger), member 1)
- Smdt1 (single-pass membrane protein with aspartate rich tail 1)
- Snca (synuclein, alpha)
- Socs3 (suppressor of cytokine signaling 3)
- Sqstm1 (sequestosome 1)
- Ssrp1 (structure specific recognition protein 1)
- Tgm2 (transglutaminase 2, C polypeptide)
- Tmbim6 (transmembrane BAX inhibitor motif containing 6)
- Tnfaip2 (tumor necrosis factor, alpha-induced protein 2)
- Tnfrsf12a (tumor necrosis factor receptor superfamily, member 12a)
- Lcp1 (lymphocyte cytosolic protein 1)
- Tpm3 (tropomyosin 3, gamma)
- Traf1 (TNF receptor-associated factor 1)
- Tuba1b (tubulin, alpha 1B)
- Tuba1c (tubulin, alpha 1C)
- Tubb5 (tubulin, beta 5 class I)
- Txnrd1 (thioredoxin reductase 1)
- Ubb (ubiquitin B)
- Ubc (ubiquitin C)
- Ube2o (ubiquitin-conjugating enzyme E2O)
- Ube2s (ubiquitin-conjugating enzyme E2S)
- Zmynd15 (zinc finger, MYND-type containing 15)

Down-regulated or lower (451):
4833439L19Rik, 6030422H21Rik, Abcg1, Acaa1a, Acaa2, Aco2, Acot1, Acot13, Acss1, Actg2, Actr10, Actr2, Adgre1, Adh5, Adipor2, Agap1, Akr1b1, Akt1, Aldh3b1, Alox5, Alox5ap, Amz1, Anapc5, Angptl4, Anxa1,
Anxa2, Aplp2, Por, Arhgap25, Arhgdib, Arl6ip5, Arpc1b, Arpc2, Atp13a2, Atp1a1, Atp5f1a, Atp5f1b, Atp5f1c, Atp5mc3, Atp5pd, Atp5pf, Atp5po, Atp6ap2, Atp6v1d, Atxn2l, AU020206, AY036118, B2m, Bpifa1, Brd2,
Calm1, Calm2, Casp1, Casp2, Cct5, Cd164, Cd1d1, Cd300lf, Cd302, Cd44, Cd9, Cdc37, Cdc42ep3, Cdk2ap2, Cdk9, Cdt1, Cebpa, Cebpd, Cfb, Cfp, Chchd2, Chil3, Chil4, Chmp4b, Ciao2a,
Cidec, Cisd1, Clasrp, Clec4a2, Clec4b1, Clic1, Clta, Cnppd1, Commd7, Coro1a, Cox5a, Cox6a1, Cox6c, Cox7a2, Cox7a2l, Cox8a, Coxfa4, Crlf2, Cs, Csf2ra, Ctsc, Ctsd, Ctsh, Ctsl, Ctss,
Cwc15, Cyb561a3, Cybb, Cyp2a4, Cyp2a5, D10Bwg1070e, Dazap2, Dbi, Dctn3, Ddi2, Ddx25, Ddx5, Dgat2, Dhrs7b, Dhx9, Dusp1, Dusp6, Dusp7, Dynlt1b, Ear10, Ear3, Ear6, Ebp, Eci2, Eci3,
Eef1a1, Eef1b2, Eif1, Eif3f, Eif3h, Eif3l, Eif4h, Emc7, Emilin2, Erh, Erp29, Ezr, F11r, Fam168b, Fam89a, Flna, Flvcr2, Fn1, Fpr1, Fuca1, Fxyd5, Gal, Glud1, Gm13777, Gm6548,
Gm6607, Gmpr, Gng5, Gns, Golm1, Gpi1, Grcc10, Gsn, Gusb, Gyg1, H2-K1, H2az1, H3f3a, Hacd3, Hbp1, Herpud1, Hexa, Hint1, Hmgb1-rs17, Hmgcl, Hmgn2, Hnrnpk, Hprt1, Hps4, Hsd17b4,
Hsd3b7, Hsp90b1, Hspa14, Hspa8, Idh3g, Ifngr1, Ik, Il18, Inpp5d, Iqgap1, Itgax, Itgb5, Itm2b, Kazald1, Klf4, Klf6, Klhdc4, Krt19, Krtap4-6, Lamp2, Lamtor3, Laptm4a, Laptm5, Lars2, Ldlr,
Lgals1, Lima1, Lmna, Lmo4, Lpin1, Lpl, Lrp12, Lrrc58, Lrrfip1, Lsm10, Lsr, Ltbr, Lypla2, Lyz1, Lyz2, Malat1, Man2a1, Man2b1, Map1lc3b, Mapk14, Mcl1, Mdh2, Mertk, Mgrn1, Mical1,
Mknk2, Morf4l1, Mpc1, Mpeg1, Mrc1, Mrfap1, Mrpl33, Mrpl43, Msln, Msrb1, mt-Co2, Psap, Mtdh, Mtmr6, Myl12b, Myl6, Myo1g, Myof, Naaa, Naca, Nceh1, Ncf2, Nckap1l, Ndufa1, Ndufa13,
Ndufa8, Ndufb11, Ndufb9, Ndufv1, Neat1, Nelfb, Nme2, Olr1, P4hb, Pagr1a, Pbxip1, Pcbp1, Pdcd6, Pdia3, Pdlim1, Pepd, Perp, Pex11a, Pfkfb4, Phf10, Phgdh, Pi4k2a, Pigs, Pik3r6, Pirb,
Pisd, Pitpnm1, Pkig, Plcg2, Plet1, Plin2, Pnpla2, Polr2g, Pomp, Pon3, Pparg, Ppp1ca, Ppp1r14b, Prkar2b, Psen2, Psma1, Psmb10, Tep1, Ptms, Ptprc, Ptpre, Pura, Pygl, Pygo2, Rab19,
Rab32, Rab35, Rab5c, Rab5if, Rack1, Rbm3, Rer1, Rgl2, Rgs2, Rheb, Ric8a, Rnase2a, Rnf130, Rnf149, Rnpepl1, Rpl10, Rpl10a, Rpl11, Rpl12, Rpl17, Rpl22l1, Rpl23, Rpl23a, Rpl26, Rpl27,
Rpl28, Rpl3, Rpl30, Rpl32, Rpl34, Rpl35, Rpl35a, Rpl36, Rpl36a, Rpl37a, Rpl38, Rpl39, Rpl41, Rpl5, Rpl6, Rpl7, Rpl8, Rpl9, Rplp0, Rplp1, Rplp2, Rpn2, Rpp21, Rps11, Rps12,
Rps13, Rps14, Rps15a-ps4, Rps16, Rps18, Rps20, Rps21, Rps23, Rps24, Rps27, Rps27a, Rps28, Rps3a1, Rps4x, Rps6, Rps7, Rps9, Rsrp1, S100a10, Saraf, Sat1, Scap, Scgb3a1, Sdf2, Sdhb,
Sec61b, Selenbp2, Selenof, Selenop, Sem1, Serinc1, Serinc3, Serpinb1a, Sfxn3, Sgk1, Sharpin, Shisa5, Shtn1, SIGLEC5, Sin3b, Sir2l1, Sirt3, Sirt7, Slamf9, Slc15a4, Slc25a11, Slc25a5, Slc6a6, Slco2b1, Smpdl3a,
Snx1, Snx20, Sprr2a1, Sri, Srp14, Sulf2, Sumo1, Taldo1, Tax1bp3, Tbc1d10b, Tbc1d13, Tcf25, Tgfbi, Thap11, Timm10b, Timp2, Tlr2, Tmcc3, Tmed10, Tmed9, Tmem109, Tmem14c, Tmem208, Tmem229b, Tmem50a,
Tmsb4x, Tnfaip8l2, Tnfrsf1a, Tpt1, Trf, Trim47, Trim55, Trp53inp2, Trpv2, Tsc22d3, Twf2, Txn1, Txndc17, Tyrobp, Ubash3b, Ugt1a6b, Unc50, Uqcr11, Uqcrb, Uqcrfs1, Uqcrh, Vapb, Vim, Wdr1, Wfdc2,
Ywhah
